Gene set: Norepinephrine (hydrochloride)_NCI-H661
Species: Homo sapiens
Database: Harmonizome dataset Tahoe Therapeutics Tahoe 100M Perturbation Atlas
Description: Norepinephrine (hydrochloride) perturbation in NCI-H661 cell line (Tahoe Therapeutics)
Set type: drug perturbation
Association: gene-drug perturbation associations by differential expression of gene following drug perturbation
Measurement: gene expression by RNA-seq

Increased expression (100):
COL11A1, CADM2, ERBB4, PARD3B, UACA, DST, HSP90B1, ADGRV1, PCDH9, FNDC3B, LRRC4C, RPS12, RALGAPA1, PCLO, CDH10, TENM3, CTNNA2, IMMP2L, NPM1, MACF1, USP34, ITGAV, PHIP, WSB1, PCBP2,
SNX6, ADGRL3, NHSL1, HDAC9, GREB1L, ROBO1, DOCK5, CTNNA3, BMPR2, PCDH7, PRKDC, OGA, XPO1, KMT2C, NEBL, ENO1, USP53, TMTC2, JMJD1C, AKAP12, CALR, LDHA, PGAP1, DSCAM, ERBIN,
LCOR, SIPA1L1, AKAP13, MED13L, ADGRL2, ZNF638, AKAP9, RB1CC1, LAMC1, ARID1B, HMGA2, IGF2BP2, MYOF, RPL31, USP9X, RPS3, ATXN2, PDE4D, COL3A1, RAB31, SRP54, DNAJC5, SRPK2, RAPGEF2, DYRK1A,
SFPQ, RPS6, EIF4G3, PRELID2, SAMD4A, ATRX, HIVEP2, PLPP1, ARHGAP5, HMCN1, ARB2A, ADGRB3, SMARCC1, THOC2, MAML2, CEP192, ERO1A, HS3ST5, DPYD, NPAS3, SLC2A13, HIBCH, BPTF, SREBF2, PDE3A

Decreased expression (100):
- HSPA5 (heat shock protein family A (Hsp70) member 5)
- HSPD1 (heat shock protein family D (Hsp60) member 1)
- ZEB2 (zinc finger E-box binding homeobox 2)
- ANKRD33B (ankyrin repeat domain 33B)
- PFN1 (profilin 1)
- ATP5F1B (ATP synthase F1 subunit beta)
- ZC3HAV1 (zinc finger CCCH-type containing, antiviral 1)
- PAK4 (p21 (RAC1) activated kinase 4)
- SYT1 (synaptotagmin 1)
- PA2G4 (proliferation-associated 2G4)
- ADAM9 (ADAM metallopeptidase domain 9)
- WDR43 (WD repeat domain 43)
- HNRNPL (heterogeneous nuclear ribonucleoprotein L)
- SERBP1 (SERPINE1 mRNA binding protein 1)
- GNB1 (G protein subunit beta 1)
- OLA1 (Obg like ATPase 1)
- DDX27 (DEAD-box helicase 27)
- FAM171B (family with sequence similarity 171 member B)
- SPAG9 (sperm associated antigen 9)
- RAD23B (RAD23 nucleotide excision repair protein B)
- TXNRD1 (thioredoxin reductase 1)
- MAP1B (microtubule associated protein 1B)
- FBL (fibrillarin rRNA 2'-O-methyltransferase)
- SF3B1 (splicing factor 3b subunit 1)
- EPRS1 (glutamyl-prolyl-tRNA synthetase 1)
- THBS1 (thrombospondin 1)
- RBBP6 (RB binding protein 6, ubiquitin ligase)
- CENPF (centromere protein F)
- RICTOR (RPTOR independent companion of MTOR complex 2)
- ZFAND3 (zinc finger AN1-type containing 3)
- ARL13B (ARF like GTPase 13B)
- HCN1 (hyperpolarization activated cyclic nucleotide gated potassium channel 1)
- SCAF11 (SR-related CTD associated factor 11)
- LOC112694756 (uncharaterized LOC112694756)
- ZNF292 (zinc finger protein 292)
- PEG10 (paternally expressed 10)
- COL1A2 (collagen type I alpha 2 chain)
- RAB7A (RAB7A, member RAS oncogene family)
- MRPS30 (mitochondrial ribosomal protein S30)
- DSTN (destrin, actin depolymerizing factor)
- DEK (DEK proto-oncogene)
- B4GALT5 (beta-1,4-galactosyltransferase 5)
- MYL12B (myosin light chain 12B)
- MAP1LC3B (microtubule associated protein 1 light chain 3 beta)
- KIF5B (kinesin family member 5B)
- LTN1 (listerin E3 ubiquitin protein ligase 1)
- C1orf21 (chromosome 1 open reading frame 21)
- KPNB1 (karyopherin subunit beta 1)
- PPM1B (protein phosphatase, Mg2+/Mn2+ dependent 1B)
- SORBS2 (sorbin and SH3 domain containing 2)
- MRTFA (myocardin related transcription factor A)
- GAPVD1 (GTPase activating protein and VPS9 domains 1)
- AAK1 (AP2 associated kinase 1)
- PLS3 (plastin 3)
- PTBP1 (polypyrimidine tract binding protein 1)
- ERC2 (ELKS/RAB6-interacting/CAST family member 2)
- RFX7 (regulatory factor X7)
- CHD4 (chromodomain helicase DNA binding protein 4)
- HNRNPD (heterogeneous nuclear ribonucleoprotein D)
- SLC38A2 (solute carrier family 38 member 2)
- PLEKHB2 (pleckstrin homology domain containing B2)
- ATG5 (autophagy related 5)
- MYL9 (myosin light chain 9)
- TAX1BP1 (Tax1 binding protein 1)
- SLC5A3 (solute carrier family 5 member 3)
- BTG3 (BTG anti-proliferation factor 3)
- RAB22A (RAB22A, member RAS oncogene family)
- SRRM2 (serine/arginine repetitive matrix 2)
- PURB (purine rich element binding protein B)
- SEC61A1 (SEC61 translocon subunit alpha 1)
- PRR16 (proline rich 16)
- EEF2 (eukaryotic translation elongation factor 2)
- EPB41L1 (erythrocyte membrane protein band 4.1 like 1)
- DHX9 (DExH-box helicase 9)
- ARF1 (ARF GTPase 1)
- RLIM (ring finger protein, LIM domain interacting)
- CHD3 (chromodomain helicase DNA binding protein 3)
- HSP90AA1 (heat shock protein 90 alpha family class A member 1)
- CNIH4 (cornichon family member 4)
- SLC38A1 (solute carrier family 38 member 1)
- EIF3B (eukaryotic translation initiation factor 3 subunit B)
- CBX3 (chromobox 3)
- GLI3 (GLI family zinc finger 3)
- ANKRD28 (ankyrin repeat domain 28)
- CCT4 (chaperonin containing TCP1 subunit 4)
- POTEF (POTE ankyrin domain family member F)
- VAPA (VAMP associated protein A)
- POMP (proteasome maturation protein)
- GPNMB (glycoprotein nmb)
- RPLP2 (ribosomal protein lateral stalk subunit P2)
- MORF4L1 (mortality factor 4 like 1)
- PPP1CB (protein phosphatase 1 catalytic subunit beta)
- SNRPC (small nuclear ribonucleoprotein polypeptide C)
- FNDC3A (fibronectin type III domain containing 3A)
- TMEM50A (transmembrane protein 50A)
- DCAF10 (DDB1 and CUL4 associated factor 10)
- SASS6 (SAS-6 centriolar assembly protein)
- GNAS (GNAS complex locus)
- RPL19 (ribosomal protein L19)
- SENP6 (SUMO specific peptidase 6)
